Organism: Homo sapiens
Source: Harmonizome dataset LINCS L1000 CMAP Signatures of Differentially Expressed Genes for Small Molecules
Set type: small molecule perturbation
Association: gene-small molecule associations by differential expression of gene following small molecule perturbation
Measurement: gene expression by L1000 assay

Increased expression (30):
1060P11.3, AKR1B10, CAMK2N1, CCND2, CHI3L1, CRLF1, DDX3Y, DMXL2, EIF1AY, ENC1, FAS, GABRP, GRWD1, GSTT1, JCHAIN, KDM5D, KRT19, LGALS3, MS4A1, OPN3, RBM15B, RHOB, S100P, SMAD7, SOX9,
SPP1, TBL1X, TNFRSF11B, TPST2, VEGFA

Decreased expression (36):
- COL3A1 (collagen type III alpha 1 chain)
- F2RL1 (F2R like trypsin receptor 1)
- XIST (X inactive specific transcript)
- PAN2 (poly(A) specific ribonuclease subunit PAN2)
- GULP1 (GULP PTB domain containing engulfment adaptor 1)
- GAS1 (growth arrest specific 1)
- HOXC6 (homeobox C6)
- NR4A2 (nuclear receptor subfamily 4 group A member 2)
- CDKN1C (cyclin dependent kinase inhibitor 1C)
- HSPA2 (heat shock protein family A (Hsp70) member 2)
- TGFBR2 (transforming growth factor beta receptor 2)
- CXCL8 (C-X-C motif chemokine ligand 8)
- RPS11 (ribosomal protein S11)
- TFAP2B (transcription factor AP-2 beta)
- FABP4 (fatty acid binding protein 4)
- RGS5 (regulator of G protein signaling 5)
- SYT1 (synaptotagmin 1)
- FCGBP (Fc gamma binding protein)
- FBN1 (fibrillin 1)
- PLP1 (proteolipid protein 1)
- C6orf62 (chromosome 6 open reading frame 62)
- CCNE2 (cyclin E2)
- TUBB2B (tubulin beta 2B class IIb)
- GREM1 (gremlin 1, DAN family BMP antagonist)
- ANXA3 (annexin A3)
- CYBA (cytochrome b-245 alpha chain)
- LPAR1 (lysophosphatidic acid receptor 1)
- EIF5 (eukaryotic translation initiation factor 5)
- GPM6B (glycoprotein M6B)
- MAB21L2 (mab-21 like 2)
- BEX3 (brain expressed X-linked 3)
- MAPT (microtubule associated protein tau)
- GAL (galanin and GMAP prepropeptide)
- MATN2 (matrilin 2)
- PLAC8 (placenta associated 8)
- YWHAE (tyrosine 3-monooxygenase/tryptophan 5-monooxygenase activation protein epsilon)

Set: BRD-K78431006_crizotinib_BT20_3_h_0.04_um
